# thioguanosine-1264

Organism: Homo sapiens
Source: Harmonizome dataset CMAP Signatures of Differentially Expressed Genes for Small Molecules
Set type: small molecule perturbation
Association: gene-small molecule associations by differential expression of gene following small molecule perturbation
Measurement: gene expression by microarray

Increased expression (100):
QTRT1, DGCR11, PTAFR, ADD2, ADAMTS5, PRKCA, ZNF93, CCND2, MLLT3, YLPM1, MKRN1, TMEM63A, MTARC1, VAMP2, UBE3B, TGOLN2, HGF, SCG5, TNFRSF12A, KCNA3, MASP2, IL24, SNAPC4, EEF1D, ZNF710,
ATG3, GNA11, H2BC10, GDF11, RANBP1, GATA2, PCNX1, IFI30, ZNF557, DNAJC3, NFATC1, FOXJ3, TCTN1, LRP3, WDR33, TMCC1, GCFC2, GTF3C4, PHC1, MAX, RNMT, MMP9, TNFRSF21, ABCF2, CASP10,
MRTFA, EEF2KMT, CAPN3, NUMA1, RPL7, GDPD3, ADAM23, ALDH8A1, TOMM22, PPP3R1, STRN3, IL1R2, HBEGF, EMILIN2, OR7E47P, PLCB2, YKT6, ZFHX2, MUL1, EMID1, CDK10, ACP3, PIP4K2B, ENTR1, SKIL,
CACNB3, JRK, HMOX2, CCNT2, STK17B, HRH1, IKZF5, RO60, PPFIA3, EML3, G0S2, FGF18, NFYA, HLA-DMB, VDAC3, TRAPPC14, RNF126P1, MRTFB, BPNT2, SYNCRIP, PRMT2IP, INHBA, SULT1A2, MTAP, RPAIN

Decreased expression (97):
- WT1-AS (WT1 antisense RNA)
- PPP6R3 (protein phosphatase 6 regulatory subunit 3)
- WDCP (WD repeat and coiled coil containing)
- XAF1 (XIAP associated factor 1)
- CHMP7 (charged multivesicular body protein 7)
- RWDD3 (RWD domain containing 3)
- GSTCD (glutathione S-transferase C-terminal domain containing)
- POLR1HASP (POLR1H antisense, pseudogene)
- MS4A6A (membrane spanning 4-domains A6A)
- NMB (neuromedin B)
- ASB13 (ankyrin repeat and SOCS box containing 13)
- ACP2 (acid phosphatase 2, lysosomal)
- GBF1 (golgi brefeldin A resistant guanine nucleotide exchange factor 1)
- RHOBTB2 (Rho related BTB domain containing 2)
- DNAJC24 (DnaJ heat shock protein family (Hsp40) member C24)
- MKS1 (MKS transition zone complex subunit 1)
- INPP5E (inositol polyphosphate-5-phosphatase E)
- FES (FES proto-oncogene, tyrosine kinase)
- LOC202181
- KDM7A (lysine demethylase 7A)
- PIBF1 (progesterone immunomodulatory binding factor 1)
- DNAJC13 (DnaJ heat shock protein family (Hsp40) member C13)
- IFT46 (intraflagellar transport 46)
- C9orf40 (chromosome 9 open reading frame 40)
- EOGT (EGF domain specific O-linked N-acetylglucosamine transferase)
- TLR1 (toll like receptor 1)
- NABP2 (nucleic acid binding protein 2)
- DAAM1 (dishevelled associated activator of morphogenesis 1)
- ANKRD13C-DT (ANKRD13C divergent transcript)
- WDR7 (WD repeat domain 7)
- DMXL1 (Dmx like 1)
- CERT1 (ceramide transporter 1)
- DDHD2 (DDHD domain containing 2)
- FPGS (folylpolyglutamate synthase)
- ATAD5 (ATPase family AAA domain containing 5)
- FZD2 (frizzled class receptor 2)
- CEP70 (centrosomal protein 70)
- AGBL5 (AGBL carboxypeptidase 5)
- BMAL2 (basic helix-loop-helix ARNT like 2)
- DGLUCY (D-glutamate cyclase)
- ZBTB44 (zinc finger and BTB domain containing 44)
- SAMD9 (sterile alpha motif domain containing 9)
- HELZ (helicase with zinc finger)
- PARG (poly(ADP-ribose) glycohydrolase)
- MUM1
- TFEC (transcription factor EC)
- ZWILCH (zwilch kinetochore protein)
- WDR5B (WD repeat domain 5B)
- KRABD4 (KRAB domain containing 4)
- C5AR1 (complement C5a receptor 1)
- KIFAP3 (kinesin associated protein 3)
- CRYBG3 (crystallin beta-gamma domain containing 3)
- ABCA5 (ATP binding cassette subfamily A member 5)
- GUSBP3 (GUSB pseudogene 3)
- KIF15 (kinesin family member 15)
- DNAJC17 (DnaJ heat shock protein family (Hsp40) member C17)
- GPALPP1 (GPALPP motifs containing 1)
- EFL1 (elongation factor like GTPase 1)
- DIXDC1 (DIX domain containing 1)
- POP5 (POP5 ribonuclease P/MRP subunit)
- TAP1 (transporter 1, ATP binding cassette subfamily B member)
- SESN1 (sestrin 1)
- MX2 (MX dynamin like GTPase 2)
- DLGAP5 (DLG associated protein 5)
- DHRS9 (dehydrogenase/reductase 9)
- NCAPH (non-SMC condensin I complex subunit H)
- ARHGAP10 (Rho GTPase activating protein 10)
- H4C3 (H4 clustered histone 3)
- PLK1 (polo like kinase 1)
- TRPC4AP (transient receptor potential cation channel subfamily C member 4 associated protein)
- HSPA4L (heat shock protein family A (Hsp70) member 4 like)
- TMUB2 (transmembrane and ubiquitin like domain containing 2)
- RPAP1 (RNA polymerase II associated protein 1)
- HEATR3 (HEAT repeat containing 3)
- SLC9A8 (solute carrier family 9 member A8)
- NDUFAF7 (NADH:ubiquinone oxidoreductase complex assembly factor 7)
- INTS9 (integrator complex subunit 9)
- SSNA1 (SS nuclear autoantigen 1)
- NHLRC2 (NHL repeat containing 2)
- MED22 (mediator complex subunit 22)
- ELP5 (elongator acetyltransferase complex subunit 5)
- RAB5B (RAB5B, member RAS oncogene family)
- COG4 (component of oligomeric golgi complex 4)
- ZNF767P (zinc finger family member 767, pseudogene)
- SLC44A1 (solute carrier family 44 member 1)
- UBAC1 (UBA domain containing 1)
- USP32 (ubiquitin specific peptidase 32)
- BPGM (bisphosphoglycerate mutase)
- RPS6KA4 (ribosomal protein S6 kinase A4)
- FAM8A1 (family with sequence similarity 8 member A1)
- C11orf21 (chromosome 11 open reading frame 21)
- GMPPA (GDP-mannose pyrophosphorylase A)
- STXBP1 (syntaxin binding protein 1)
- BBS10 (Bardet-Biedl syndrome 10)
- TARS2 (threonyl-tRNA synthetase 2, mitochondrial)
- MLYCD (malonyl-CoA decarboxylase)
- EIF4G3 (eukaryotic translation initiation factor 4 gamma 3)
